Set: CPC006 HA1E 6H-ingenol 3, 20-dibenzoate-10.0
Species: Homo sapiens
Database: Enrichr library LINCS L1000 Chem Pert
Set type: genes differentially expressed after treatment with a drug or compound
Resource: https://clue.io/

Up-regulated or higher (320):
BCL11B, CHRNG, ABCA4, NNT, MLN, EN2, CEP83, OAT, ALDH5A1, ARHGEF4, CDC20, IPO5, DEXI, NRXN2, CXCR5, OMD, DTL, HDAC6, DOCK5, SLC66A2, PLS1, ABLIM1, CLEC4M, GCAT, CA4,
FBXW10B, CELSR1, CELF2, UTP14A, DICER1, LIMK1, GINS4, CHAT, DLEC1, CDC40, HLF, ACTL7A, NEMP1, KIF5C, AHNAK, ADAR, ANP32A, MYO15A, AP1M2, ADH5, MTCL1, INPP5D, BRS3, EHD1, JPT2,
CTF1, ALDH3B1, ABCA6, PEA15, NTHL1, ACO1, SLC14A2, DPYSL3, POLR2K, LAMB4, HSD17B11, CARMIL1, PRKAG2, FAM149B1, XBP1, DOK4, AQP1, USP1, ADAM12, ANK1, ARHGAP22, IPO9, BCL2L10, ITGA2B, HOXA1,
BAIAP2, MYO15B, DDX18, CFH, TCF7, CD244, BAHCC1, ARHGEF3, GYS1, FAM149A, FZD3, CNMD, BNIP3, ARHGAP4, PPAN, ALDH3A1, GTF3C2, LOXL3, CCHCR1, CDK12, NR2F6, CFLAR, CNPY2, AQP9, BAZ2A,
AKR1B1, APBA1, BCKDK, ATP2B4, ADM, ATG10, DHRS7, CHST10, POLR1C, RENBP, HSPA13, GTF3A, EIF4A1, NR0B2, ANKMY1, MAGED2, CRTC3, WWOX, ARID4A, NR0B1, ARHGAP28, WASHC4, CCDC121, ALDH3A2, CCDC106,
ABCA5, HNF4G, SEC63, ITSN1, HNRNPH3, ATXN2L, CHP2, ZNF335, CAMK1D, RASGRF1, ZNF451, DNAI2, ITM2B, SYK, CROCCP3, EZH2, CEBPD, BICD2, KCNJ12, KIF22, CSF2RA, ARTN, HFE, APOOL, CTBP2,
RBM6, NOSIP, VGLL4, FLJ42627, ACTG1, EPHA3, AGO2, ADCYAP1, ART1, RBM12B, CACNB1, CEP76, COL4A3, KCND3, KNL1, EFR3A, CTRB2, ILK, AKIRIN2-AS1, CCDC144A, APOE, ANK2, PNLIPRP2, AAGAB, AKR1C3,
CCDC40, TDRD3, GET1, CAMK1G, APOB, ATP5F1D, AQP7, INHBA, TNPO2, GNAS, DPM2, XRCC4, ZC3H7B, EPB41L3, HNRNPAB, CD28, ITGB3, LINC01565, SIRT3, MRPL20, NOS3, AURKA, ABCC5, HKDC1, HERPUD1,
PHKG2, CHMP1B, CEP70, DST, DLX5, ATF4, CD44, ATXN10, KIF2C, COL11A1, ABHD5, CEP135, AP2S1, KCTD5, UBE2C, GUF1, PAX4, ATG3, EIF4E, EIF2S2, PHKB, CDC42EP4, PGGT1B, NALF1, IL15,
EMC7, CORIN, ALG12, CEP72, COL1A1, AKR1C1, REEP5, ANXA11, CERS4, ESR1, ALX3, RUVBL1, CLDN7, PC, NTRK2, ATP1A1, PTK2B, ARHGAP19, ARMC9, CPD, FGF5, KLC2, KCNJ3, DCAF11, ELAVL1,
GNS, PYY, CETN2, COL16A1, B4GALT4, CCDC22, ARID5B, RUSF1, CIB2, HLA-DMA, PLCE1, ZNF768, EPHA2, ATP2C1, KLHL27, RAP1GAP, CHMP6, HEY1, LDB3, PAX8, DIPK2B, ALDH1B1, CYP3A43, ASAH1, BCL10,
CLN8, GTF2H2B, FAM153A, FEZ2, BCR, ATF1, ITFG2, ALDH18A1, ASMTL, CGGBP1, CCR9, AHR, CCL5, CCND1, ACAA2, PGAM1, HTR5A, CD63, CBX3, SPAG7, OR2B2, ABHD2, CCDC15, EIF1AX, BHLHE40,
GLUL, LHCGR, CNOT2, IL4R, E2F2, AZIN1, KIF18B, CD47, DOCK2, ATP2B3, MORC2, GSDME, EHMT1, RPS6KB1, FKBP1A, BCLAF1, GGA2, AKR1A1, NUP62, KIF5B

Down-regulated or lower (81):
ABCA1, ABCC3, ACO2, ADCK2, AGPAT3, AGPAT4, AICDA, ALDH4A1, ALG6, ALMS1, ANAPC5, APLNR, APLP1, ARIH1, ART3, ATP2A3, ATP5F1B, ATP8B2, ATXN1, BABAM2, BAP1, BAZ2A, C11orf71, CACNA1I, CASP6,
CCDC59, CD163, CD4, CD68, CD7, CDH2, CEBPB, CHRNA2, COPB2, COQ8A, COX7A2, COX7B, CRB1, CYP2E1, DDX3X, DHRS9, ELAVL1, ELOC, FASTKD1, FBLN2, FGA, FLAD1, FRZB, FZD9, GORASP2,
GPR37, HADHA, HLA-DQB1, ITGA4, ITGB2, ITPR1, JMJD7, KCND2, KLHL20, KRT16, KRT31, LDB2, LSM14A, MAPKAPK2, MARS1, MPP3, MYO1F, NALF2, NAV2, NPM1, NPM3, NRXN2, NUS1P3, OR7E47P, PARD3,
PRCP, RECK, RGS2, TEAD3, TP53BP1, TWF2
